Organism: Homo sapiens
Source: Enrichr library RNA-Seq Disease Gene and Drug Signatures from GEO
Set type: genes differentially expressed between conditions of a GEO RNA-seq study
Resource: http://www.ncbi.nlm.nih.gov/geo/

Up-regulated or higher (497):
ABCA5, ABCC5, ABCG1, AC007325, AC010970, ACADSB, ACKR3, ACSS3, ADAM32, ADCY2, ADHFE1, ADPRHL1, AGBL3, AGO4, AHSA2P, ALCAM, ALG1L2, ALOX15B, AMY2B, AMZ2P1, ANKRA2, ANKRD12, ANKRD50, ANKZF1, ANO10,
ANTXR2, ANXA6, AP000769, APEX1, ARAP1, ARHGEF10, ARMH4, ARRDC3, ASB8, ASTN2, ATOSA, ATOSB, ATP11C, ATP1B1, ATP7B, ATP8A1, ATXN3, AVIL, B4GALT6, B4GAT1, BBC3, BBS4, BCAS3, BDH2, BET1,
BIVM, BKGD, BLTP1, BRWD3, BTN3A1, C1orf115, C2orf72, CALCOCO1, CARMIL1, CASP4, CBLB, CBLN2, CBX6, CCDC122, CCDC144BP, CCDC152, CCDC170, CCDC191, CCDC28A, CCPG1, CCT6B, CD44, CD55, CD59, CDIPT,
CEP250, CERK, CERS4, CFAP68, CFAP69, CFAP70, CGNL1, CHD2, CHD6, CHST15, CIRSR, CLK1, CLK4, CLU, CLUL1, CNTNAP2, COL12A1, COLEC12, COMMD3, COQ8A, COX6C, CPLX1, CRACR2B, CREBRF, CRYM,
CRYZ, CSAD, CST4, CTC1, CTD-2331H12, CTDSP2, CTIF, CTSA, CTSC, CTSF, CYB5R4, CYBRD1, CYP4B1, CYP4Z2P, DCAF11, DDX19B, DEMA1, DENND11, DHRS7, DHX40, DKK1, DNM3, DOCK4, DSP, DTWD1,
EAF2, EFHC1, EGLN2, EIF3CL, ELAPOR2, ENPP5, ERBB3, ERCC5, ERMARD, ESRRG, ETAA1, ETFBKMT, FAAH2, FAM135A, FAM13C, FAM171B, FAM184A, FAM228B, FAM241A, FAM47E, FARP1, FBXL20, FBXO15, FBXO25, FBXO32,
FGD3, FKBP2, FMO4, FMO5, FOXO3, FOXO4, FRS2, FSBP, FUT9, FXYD3, GABARAPL1, GABARAPL2, GALC, GBP2, GCA, GCC2, GCNT2, GLMP, GLUL, GNS, GOLGA2P5, GOLGA4, GOLGA8A, GOLGA8B, GPAT3,
GPC5, GPR137B, GRAMD1C, GRN, GSDMB, GSTA4, GSTM2, GSTM3, GSTM4, GTF2IP4, GTF2IRD2, GTF2IRD2B, HBP1, HDAC5, HDAC9, HECA, HERC5, HERC6, HERPUD2, HEXA, HIPK3, HMGCL, HMGCS2, HNMT, HNRNPH2,
HOXB13, HPGD, HSD17B4, IFIH1, IFT140, IGBP1, IL17RE, IL6ST, ING4, INO80B, INSR, INSYN1, INTU, IRF2, IRX2, JAG1, JMY, KBTBD11-OT1, KCNJ13, KDM3A, KHNYN, KIZ, KLF13, KLF8, KLHL24,
L3MBTL3, LAMB2, LAMP2, LAMTOR2, LASP1NB, LGALS3, LGALS8, LRATD1, LRP10, LRP1B, LRRC37A7P, LRRK1, LSM14A, LTA4H, LXN, MAB21L3, MAGED1, MAGED2, MAGEF1, MAN1A1, MAT1A, MATN2, MBTD1, MDP1, MECOM,
MEGF8, MERTK, MIB1, MIMS2, MINPP1, MRPL16, MRPS9, MT-ATP6, MT-ATP8, MT-CO1, MT-CO2, MT-CO3, MT-ND4L, MTATP6P1, MTERF4, MTUS1, MXI1, N4BP2L2, NABP1, NAT1, NBEA, NBL1, NBR1, NCAM2, NDRG1,
NDST4, NDUFA5, NDUFS7, NEB, NHLRC3, NMRK1, NPEPL1, NPHP3, NRCAM, NRP1, NRSN1, NUCB2, OLFM1, OPTN, OR2C3, PAPSS1, PARP14, PARP8, PBXIP1, PCDH1, PCMTD1, PCMTD2, PCSK5, PDE5A, PDK2,
PDPR, PDZRN3, PER3, PEX11A, PGM5, PGR, PHB2, PIGL, PIK3IP1, PINK1, PJA2, PLXNA4, PNRC1, POTEF, PPA2, PPM1K, PPOX, PPP2R3A, PREX1, PRODH, PSCA, PTCHD1, PUS10, PXYLP1, RAB17,
RAB6C, RBM20, RELL1, RESF1, REST, RETREG2, RETREG3, REXO2, RIDA, RIMBP3, RMND1, RNPC3, RORC, RP1, RP11-1023L17, RP11-1212A22, RP11-603B24, RP3-382I10, RP5-1022E24, RPAP2, RPL23AP42, RPL23AP7, RPL31, RPL32P29, RPL39P3,
RPL7A, RPS11, RPS27, RRAGB, RSPRY1, RSRP1, RTF1, RUNDC3B, RWDD2A, RYR3, S100A6, SACK1A, SAR1B, SAT1, SATB1, SCAMP1, SCGB1D2, SCGB2A2, SCGN, SCIN, SCN1A, SECISBP2L, SEL1L, SELENOP, SERPINA1,
SERPINI1, SF3B6, SFTPA2, SH3BGR, SH3BGRL2, SH3BP5L, SLC16A2, SLC24A1, SLC2A10, SLC2A11, SLC2A13, SLC2A3P1, SLC40A1, SLC52A3, SLC7A2, SMIM11, SMIM22, SNRK, SNX15, SNX33, SOCS2, SORBS1, SORBS2, SP100, SPAG7,
SPEF2, SPIN3, SPOPL, SPTLC1, SRARP, SRP14, SRPK2, STARD13, STC2, STON1, STXBP5L, SUMF1, SUPT4H1, SUSD3, SWT1, SYCP2, SYF2, SYTL5, TACSTD2, TBC1D32, TBCK, TCAF1, TCN1, TCP11L2, TFPI,
TGFBR1, THBS3, THUMPD1, TLCD5, TLN1, TM7SF2, TMEM101, TMEM50B, TMEM59, TNFSF10, TOMM7, TOP1MT, TP53INP1, TRAK1, TRIM2, TRIM23, TRPC6, TSC1, TSGA10, TSPOAP1, TSPYL2, TSTD1, TTC23, TTN, TWIST1,
TXNDC16, TXNIP, UBE2H, UGT2B17, VPS11, VPS41, WDR19, WDR45, XAF1, XPR1, YPEL2, YPEL3, YPEL5, ZACN, ZBED8L, ZC2HC1A, ZFP14, ZFYVE1, ZKSCAN4, ZKSCAN8, ZMAT1, ZNF160, ZNF224, ZNF225, ZNF226,
ZNF251, ZNF277, ZNF350, ZNF37BP, ZNF396, ZNF436, ZNF449, ZNF471, ZNF490, ZNF514, ZNF528, ZNF558, ZNF577, ZNF596, ZNF610, ZNF615, ZNF652, ZNF658B, ZNF740, ZNF766, ZNF80, ZNF83

Down-regulated or lower (495):
ABCE1, ACACA, ACLY, ACSL1, ACSL3, ACTB, ACTG1, ACTR2, ACTR3, AFG3L2, AGR2, AHCTF1, AHR, AL109923, ALDOA, AMD1, ANKRD30A, ANLN, ANXA2, AP2M1, APLP2, APP, APPBP2, ARFGEF2, ARHGEF12,
ARL6IP1, ASPH, ASPM, ATAD2, ATF4, ATP5F1A, ATP5F1B, ATP8B1, AURKA, AZIN1, BAZ1A, BAZ1B, BCAS1, BCLAF1, BUB1B, BZW1, C11orf58, C6orf62, CACYBP, CALM1, CALM2, CALR, CALU, CANX, CAPRIN1,
CAPZA1, CBX3, CBX5, CCNA2, CCNB1, CCND1, CCNI, CCT2, CCT3, CCT5, CCT6A, CCT8, CD164, CD47, CDC42, CDK1, CDK12, CDK5RAP2, CDV3, CENPE, CENPF, CENPU, CEP55, CFAP97, CFL1,
CHCHD2, CHD4, CKAP2, CKAP5, CLTC, CMPK1, CNBP, CNOT1, COPA, COPB1, COPB2, COX11, CPSF2, CSDE1, CSE1L, CSNK1A1, CSNK2A1, CTNNA1, CTNND1, CYCS, CYFIP1, CYP51A1, DBF4, DDB1, DDX17,
DDX21, DDX3X, DDX5, DEK, DEPDC1, DHCR24, DHX15, DHX9, DICER1, DKC1, DLD, DLGAP5, DNAJA1, DSTN, DYNC1H1, DYNLL2, ECT2, EEF1A1, EEF1B2, EEF1D, EEF1G, EEF2, EIF1AX, EIF2S1, EIF2S3,
EIF3B, EIF3C, EIF3E, EIF4A1, EIF4A2, EIF4B, EIF4G1, EIF4G2, EIF4H, EIF5, ENAH, ENO1, EPRS1, ERBB2, ERGIC1, ESRP1, ETFA, EXOC5, EZR, FAM111B, FAU, FKBP4, FTH1, FUBP1, G3BP1,
G3BP2, GAPDH, GARS1, GDI2, GFM1, GGCT, GLUD1, GMFB, GMPS, GNAS, GSPT1, GSR, GSS, H1-2, H1-3, H1-4, H1-5, H2AC12, H2AC14, H2AC17, H2AC8, H2AZ1, H2AZ2, H2BC4, H2BC5,
H2BC8, H3-3A, H3-3B, H3C2, H4C8, HADHA, HAPSTR1, HDGF, HDLBP, HECTD1, HIF1A, HK1, HLTF, HMGB1, HMGB2, HMGB3, HMGCS1, HMGN1, HMGN2, HMMR, HNRNPA1, HNRNPA2B1, HNRNPAB, HNRNPC, HNRNPDL,
HNRNPF, HNRNPH1, HNRNPK, HNRNPL, HNRNPR, HNRNPU, HSP90AA1, HSP90AB1, HSPA4, HSPA8, HSPA9, HSPD1, HUWE1, IARS1, IDI1, IGFBP3, ILF2, IPO5, IPO7, IQGAP1, ITCH, ITGB1, JPT2, KIF23, KIF5B,
KNTC1, KPNA2, KPNB1, KRT18, KRT19, KRT7, KRT8, KTN1, LARS1, LASP1, LDHA, LMAN1, LMNA, LMNB1, LRATD2, LRPPRC, LRRC59, LTAP1, LUC7L3, M6PR, MACROH2A1, MAL2, MAPKAP1, MARCKS, MATR3,
MBNL1, MCL1, MCM3, MCM4, MCM7, MED1, MKI67, MOB1A, MRPL3, MRPL45, MTDH, MTHFD2, MUCL1, MYH9, MYL12A, MYL12B, MYL6, MYO1B, MYO5B, NAA15, NAA50, NACA, NAP1L1, NARS1, NASP,
NCAPD2, NCAPG, NCKAP1, NCOA3, NDUFS1, NMD3, NONO, NOP56, NPM1, NQO1, NUCKS1, NUCLEOLIN, NUDT21, NUF2, NUFIP2, NUP205, ODF2, OPA1, P4HB, PA2G4, PABPC1, PAICS, PAIP1, PANK3, PARP1,
PCNA, PDCD4, PDS5A, PDXDC1, PEBP1, PGK1, PHB1, PIP4K2B, PKM, PLEKHF2, PNN, POLR2B, PPA1, PPIA, PPP1CB, PPP2R5C, PPP6R3, PRC1, PRDX1, PRKDC, PRPF40A, PRR11, PSMA4, PSMA6, PSMB3,
PSMC1, PSMD2, PSMD3, PTEN, PTGES3, PTMA, PTPN11, RAB10, RAB11A, RAB22A, RAB6A, RAC1, RACGAP1, RACK1, RAD21, RAD23B, RAN, RANBP2, RBBP7, RBM25, RBM3, RBM39, RBMX, RHOA, RPL11,
RPL12, RPL13, RPL13A, RPL13AP5, RPL14, RPL15, RPL17, RPL23, RPL26, RPL27A, RPL3, RPL30, RPL32, RPL35, RPL4, RPL41, RPL5, RPL6, RPL7, RPL8, RPL9P8, RPLP0, RPN1, RPS12, RPS17,
RPS18, RPS19, RPS2, RPS20, RPS24, RPS3, RPS3A, RPS6, RPS7, RPS8, RPSA, RRM1, RRM2, RTF2, SAE1, SCARB2, SCD, SCRN1, SEC23A, SERBP1, SERINC3, SERP1, SET, SETD7, SF3B1,
SF3B2, SF3B3, SFPQ, SKA2, SLC38A1, SLC39A6, SLFN5, SMC1A, SMC2, SMC4, SMIM14, SMS, SNX5, SPAG5, SPTAN1, SPTBN1, SPTSSB, SRP9, SRSF1, SRSF3, SSRP1, STIP1, STMN1, STOML2, SUB1,
SUPT16H, SYAP1, SYNCRIP, SYNE2, TARS1, TBL1XR1, TC2N, TCEA1, TCP1, TFF1, TFRC, TM9SF3, TMBIM6, TMED2, TMEM123, TMPO, TMSB10, TMSB4X, TNPO1, TOM1L1, TOMM20, TOP2A, TOP2B, TOPBP1, TPI1,
TPM3, TPT1, TPX2, TRA2B, TRIM37, TRPS1, TSPAN13, TTK, TTLL5, TUBA1B, TUBA1C, TUBB, TUBB4B, TWF1, U2SURP, UBC, UBE2Z, UNC13B, USO1, USP7, VAPA, VCP, VDAC1, VMP1, VPS35,
WAC, WDR74, WEE1, XBP1, XPO1, XPOT, XRCC5, XRCC6, YAP1, YBX1, YME1L1, YWHAB, YWHAE, YWHAQ, YWHAZ, ZC3H11A, ZFP91, ZNF354B, ZNF664, ZWINT

Gene list: HER2 BT-474 knockdown GSE60182
Study: GSE60182
